Gene list: iodixanol-3023
Species: Homo sapiens
Database: Harmonizome dataset CMAP Signatures of Differentially Expressed Genes for Small Molecules
Set type: small molecule perturbation
Association: gene-small molecule associations by differential expression of gene following small molecule perturbation
Measurement: gene expression by microarray

Increased expression (97):
- ABAT (4-aminobutyrate aminotransferase)
- ALDH1L1 (aldehyde dehydrogenase 1 family member L1)
- ANK2 (ankyrin 2)
- ARAP1 (ArfGAP with RhoGAP domain, ankyrin repeat and PH domain 1)
- ARHGEF26 (Rho guanine nucleotide exchange factor 26)
- ARTN (artemin)
- ASPH (aspartate beta-hydroxylase)
- BCL2L1 (BCL2 like 1)
- CAPN5 (calpain 5)
- CCN6 (cellular communication network factor 6)
- CD58 (CD58 molecule)
- CDH10 (cadherin 10)
- CFP (complement factor properdin)
- CHN2 (chimerin 2)
- CHRNE (cholinergic receptor nicotinic epsilon subunit)
- CKM (creatine kinase, M-type)
- CNNM1 (cyclin and CBS domain divalent metal cation transport mediator 1)
- COL14A1 (collagen type XIV alpha 1 chain)
- CYP39A1 (cytochrome P450 family 39 subfamily A member 1)
- CYP3A5 (cytochrome P450 family 3 subfamily A member 5)
- CYP4F2 (cytochrome P450 family 4 subfamily F member 2)
- DAPK2 (death associated protein kinase 2)
- DDAH2 (DDAH family member 2, ADMA-independent)
- DGCR8 (DGCR8 microprocessor complex subunit)
- DHX34 (DExH-box helicase 34)
- DNPEP (aspartyl aminopeptidase)
- DPEP2 (dipeptidase 2)
- EDN3 (endothelin 3)
- EFS (embryonal Fyn-associated substrate)
- EXOG (exo/endonuclease G)
- EXT1 (exostosin glycosyltransferase 1)
- FOXJ1 (forkhead box J1)
- FXYD3 (FXYD domain containing ion transport regulator 3)
- GJA8 (gap junction protein alpha 8)
- GLI2 (GLI family zinc finger 2)
- GNMT (glycine N-methyltransferase)
- GPR37L1 (G protein-coupled receptor 37 like 1)
- GRM4 (glutamate metabotropic receptor 4)
- HOXB3 (homeobox B3)
- HRG (histidine rich glycoprotein)
- HRH3 (histamine receptor H3)
- HSF1 (heat shock transcription factor 1)
- IGLV3-19 (immunoglobulin lambda variable 3-19)
- KLF3 (KLF transcription factor 3)
- LAMA4 (laminin subunit alpha 4)
- LOC730101 (uncharacterized LOC730101)
- MAPRE3 (microtubule associated protein RP/EB family member 3)
- MC2R (melanocortin 2 receptor)
- MDK (midkine)
- MLF1 (myeloid leukemia factor 1)
- MORC1 (MORC family CW-type zinc finger 1)
- MRPL41 (mitochondrial ribosomal protein L41)
- MRPS12 (mitochondrial ribosomal protein S12)
- MTCP1 (mature T cell proliferation 1)
- MTHFR (methylenetetrahydrofolate reductase)
- NBR2 (neighbor of BRCA1 lncRNA 2)
- NHLH2 (nescient helix-loop-helix 2)
- NRAP (nebulin related anchoring protein)
- NTRK1 (neurotrophic receptor tyrosine kinase 1)
- OSBPL10 (oxysterol binding protein like 10)
- PALLD (palladin, cytoskeletal associated protein)
- PAPPA (pappalysin 1)
- PCDHGA8 (protocadherin gamma subfamily A, 8)
- PDX1 (pancreatic and duodenal homeobox 1)
- PGAP3 (post-GPI attachment to proteins phospholipase 3)
- PHF24 (PHD finger protein 24)
- PIWIL1 (piwi like RNA-mediated gene silencing 1)
- POLR2L (RNA polymerase II, I and III subunit L)
- PPP2R5B (protein phosphatase 2 regulatory subunit B'beta)
- QPCTL (glutaminyl-peptide cyclotransferase like)
- RGS14 (regulator of G protein signaling 14)
- RGS4 (regulator of G protein signaling 4)
- RHBG (Rh family B glycoprotein)
- RNF39 (ring finger protein 39)
- RNF6 (ring finger protein 6)
- RUNDC3A (RUN domain containing 3A)
- SEMG2 (semenogelin 2)
- SLC22A1 (solute carrier family 22 member 1)
- SLC25A44 (solute carrier family 25 member 44)
- SNTB2 (syntrophin beta 2)
- SPACA9 (sperm acrosome associated 9)
- SPDEF (SAM pointed domain containing ETS transcription factor)
- ST8SIA1 (ST8 alpha-N-acetyl-neuraminide alpha-2,8-sialyltransferase 1)
- SVIL (supervillin)
- TEAD3 (TEA domain transcription factor 3)
- TIAM1 (TIAM Rac1 associated GEF 1)
- TIMP3 (TIMP metallopeptidase inhibitor 3)
- TOX (thymocyte selection associated high mobility group box)
- UGT2B4 (UDP glucuronosyltransferase family 2 member B4)
- VGLL1 (vestigial like family member 1)
- ZBTB7B (zinc finger and BTB domain containing 7B)
- ZCCHC4 (zinc finger CCHC-type containing 4)
- ZFP36L2 (ZFP36 like 2 zinc finger CCCH-type)
- ZNF440 (zinc finger protein 440)
- ZNF492 (zinc finger protein 492)
- ZNF528 (zinc finger protein 528)
- ZZEF1 (zinc finger ZZ-type and EF-hand domain containing 1)

Decreased expression (97):
FMOD TBR1 CLCN5 H3C11 HROB GATA4 ZFHX3 TMEM140 SH3GLB2 CYP17A1 ARMCX4 SH2D4A SPRR2B ZNF415 EXOSC1 ZNF81 CD79B AOPEP FBXL7 TENT5C NOL10 CACNB4 VPREB1 NFE2L3 DCAF13
VHL RTL10 KCNK12 SRD5A2 CCDC85C CISH LLPH HOXB9 TTPAL C1orf35 RBFOX1 ACTR8 SPINT1 TBKBP1 OLFML2A PRKCZ PAK1 RWDD2A PDE6B LOC100286895 SCN5A LIN7B TSPAN2 KIAA0753 ZNF76
PPIP5K1 MMP9 ZNF816 PCDHGB6 CTNNBIP1 AFF4 TAGLN3 MYH4 SAA4 XPNPEP3 DDX43 PADI2 SPATA31F2P LTBP2 PLAT LY6D C5AR1 SETD1A CHST4 ADAM15 EXD3 TGFBR1 PRKAA2 S100A12 RNF126P1
RPGR C11orf16 GPR35 EDAR SNAI1 LRRC20 ZNF254 SLC35F6 SIGLEC15 GAREM1 ABL2 GNG4 YPEL1 CDK20 DOLK LOC57399 ALDOAP2 UPK2 MBTPS2 STEEP1 USB1 GID4
